# BRD-K37687095_AZD-8330_A375_24_h_3.33_um

Organism: Homo sapiens
Source: Harmonizome dataset LINCS L1000 CMAP Signatures of Differentially Expressed Genes for Small Molecules
Set type: small molecule perturbation
Association: gene-small molecule associations by differential expression of gene following small molecule perturbation
Measurement: gene expression by L1000 assay

Increased expression (202):
FRZB, DDX60, VPS13C, ORAI3, LXN, EFNA1, CELF2, PEG3, ATF3, NUPR1, AHNAK2, RTN2, MATN2, GPNMB, PLEKHM1, SPTSSA, DDX17, H2AC6, ISYNA1, SLC2A10, FOXO4, SCRG1, PDCD4, TSPAN7, TPP1,
PDGFD, TTC39A, ITM2C, NFIL3, TNS3, HLA-DRA, CRABP2, SULT1A1, SOX2, HLA-DQA1, SLC26A2, SH3BGRL, ABLIM1, OLFM4, SPATA20, TYROBP, DDR1, OSR2, MAN1A1, IFITM1, PBXIP1, CTSA, PROM1, TNFSF10, LUM,
MEIS1, C6orf62, KIZ, CYP4B1, GPC1, PDGFC, KRT19, CLIC5, MYL9, PPIC, SCGB2A1, MEF2C, SOX4, DNAJB2, MTSS1, MXI1, CRYAB, COL1A2, ATP1B1, HPGD, IDH1, SCNN1A, SPINT1, SEMA5A, NFKBIA,
GSTA4, CES2, PYCARD, ST6GAL1, MN1, GJA1, NCAM1, SULT1A2, MXRA5, CCN3, DCN, TAGLN, YPEL5, FCGBP, OPTN, WIPI1, ISG15, ASS1, PIK3R1, OSBPL9, GPM6B, C1RL, RNASE1, RGS1, POLD4,
NRCAM, TRIM22, PRDX2, SELENBP1, WFDC1, RETREG1, RABAC1, NMRK1, VTCN1, FEZ1, ST6GALNAC2, HLA-DPA1, EGFL6, SYNC, GSTA1, GSTM3, REEP1, OBSL1, ROBO1, TMEM45A, PDLIM1, TRPS1, CBLB, JUN, PRUNE2,
WSB1, JUP, IFI6, TRIM2, TOX, CFB, TNNC1, ADIRF, BST2, ALDH6A1, STON1, CCL20, HLA-DRB1, FXYD3, WBP1L, RBP1, MYLK, SERPINF1, GSN, PTPRC, SAMSN1, RARRES1, COL3A1, H1-2, BTBD3,
CD74, TNNT1, SELENOP, BTG1, MUC1, MAGI2, ASPN, C1R, LAMP2, MAGED2, CDKN1C, LIMK2, SULF1, ABHD4, ACKR3, ANXA4, PDZRN3, MAF, S100A14, SH3YL1, COL11A1, STK38, RARRES2, HLA-E, QPRT,
IFIT1, SLC6A8, GAS1, LOX, NEAT1, HMGCR, H2BC5, ABAT, CD53, SERINC5, LMBRD1, PTN, SNAI2, HCFC1R1, METRN, MINDY1, CBR4, CAPN1, DECR1, TMEM59, MFAP5, IFI35, SPON2, IRF9, COL21A1,
1060P11.3, SCGB1D2

Decreased expression (169):
ACOT7, ACTN1, AMD1, ANP32E, AREG, ASF1B, ATAD2, AURKA, AURKB, BIRC5, BOP1, BRCA1, CCNA2, CCND1, CCNF, CD24, CDC20, CDC25A, CDC45, CDC6, CDCA3, CDCA4, CDK1, CEMIP2, CENPE,
CENPF, CENPN, CEP55, CIT, CKS1B, COL4A2, CST1, CXCL1, DBF4, DCBLD2, DEFB1, DKK1, DLGAP5, DNAJC9, DTL, DUSP4, DUSP6, ECT2, EFHD2, EIF2S1, EIF4E, EIF4EBP1, ENC1, EPHA2, ETV1,
ETV4, ETV5, EXO1, FABP5, FEN1, FOSL1, FOXM1, GAL, GALNT14, GINS2, GNG11, GPRC5A, GSPT1, GTSE1, HBEGF, HES1, HJURP, HMGA1, HMGA2, HMGB2, HSP90AA1, HSPA8, HSPH1, IER3, IFRD2,
IGFBP3, IGFBP4, ITGA6, ITGB5, KIF14, KIF18B, KRT18, LIF, LIG1, LMNB2, LTF, MAD2L1, MAFF, MAP2K3, MCM10, MCM3, MCM4, MCM7, MCUR1, MELK, MICB, MKI67, MMP1, MTHFD1, MTHFD2,
MYBL1, MYBL2, MYO10, NCAPG, NEIL3, NET1, NFIB, NOLC1, NOP16, NOP56, NRGN, NT5E, ODC1, P2RX5, PAICS, PBK, PDLIM5, PFAS, PFKP, PGC, PHLDA1, PHLDA2, PLAUR, PLEK2, PMAIP1,
PNP, POLR1G, POLR3K, PPARG, RFC2, RRM2, RRS1, SEH1L, SFRP1, SHCBP1, SLC20A1, SMAGP, SMURF2, SPRY2, SPRY4, SPTAN1, SRM, SRSF7, STK17A, STX1A, SYNCRIP, TACC3, TCL1A, TFPI2, TGFA,
TGM2, TLR4, TM4SF1, TMEM158, TMPO, TNFRSF12A, TOP2A, TPX2, TRIP13, TTK, TYMS, UAP1, UBE2C, UBE2S, UCK2, UPP1, WSB2, YKT6, ZWINT
